Organism: Homo sapiens
Source: Enrichr library L1000 Kinase and GPCR Perturbations
Set type: genes differentially expressed after knockdown, knockout, mutation or overexpression of the named gene
Resource: https://clue.io/

Up-regulated or higher (300):
GRIA1, FGFR2, ADGRE3, CRHR2, BCO1, TRADD, PSMD5, TP53AIP1, PXN, GP5, MKRN3, RAPSN, PCDHB1, OR3A2, RERE, NPY2R, CAT, ADRA1A, HIC1, NR5A1, MROH9, NRSN2, HCRTR2, ADCY10, SLC12A3,
CRYBA4, BBS10, PDGFB, CACNA1F, FBXL8, PGF, SPACA1, ZNF79, MAGEB3, TAS2R9, TAF4B, USP49, LCOR, SMIM2, STAT2, LLPH, PVT1, IL18RAP, LIMK1, IFNA21, ELK4, SCRN3, VPS53, KIAA0509, LOC100129648,
SLC1A7, FAM168A, OMP, MIR600HG, KRT84, ADAT1, PREX2, TRAV8-3, KRT38, FBXL18, DEDD, PML, GCM1, GRIA3, IFNA5, PPFIA4, SNHG20, KRT19P2, CRY2, EIF4EBP2, FASLG, MED20, MAML3, CDK17, MYH15,
ZNF408, MTMR12, CEP83, RITA1, TREH, SLC12A9, NYX, MTNAP1, TBC1D1, IFNA2, ARNT, TBC1D2B, TAF6L, ZXDB, IFNW1, OMG, ZNF154, CDH8, NPHS2, DHX34, CLTC, BNIP3, VPS33A, H2AC16, PPARA,
KNL1, CDK2, CDH9, GUCY1A2, RARS2, NTN3, ADPRH, FCGR1A, KCNC4, H2AC18, ZNF667, CDH20, VPS50, GNAT3, COL4A2, TRIP11, GRIP1, NLGN3, MIP, SUV39H1, HS6ST1, CEP85, CAMKK2, SIGLEC8, CNTN5,
COL19A1, TRMT44, H2AC15, DGKG, TAS2R13, PCNX1, LZTS1, ZNF556, NVL, SHPK, PIN1P1, DNAAF8, GNAT1, EXOC5, MTHFSD, CEACAM4, GJA4, GPR137, RPL7, KIAA0087, GUCY2D, CCDC82, INSL6, TNFSF12, ERC2-IT1,
PFKL, SATB1, LILRB5, EDEM3, TIGD6, OSBPL7, SLC6A2, RUNX2, AIRIM, TAOK2, ARL2BP, PRMT2, DPY19L1P1, SHANK1, LOC145678, NEMP1, CEP290, GUCA1A, SIK2, HTR7P1, DDR1-DT, OR2B6, SEC14L4, PCDHGC3, WRNIP1,
HOXD9, TAS2R16, N4BP3, PCYT1A, ICOSLG, SLC25A16, DUSP7, TOP3B, POU6F1, TSPO2, BTN2A3P, VSX1, REXO4, ULK4, TBCCD1, ETV2, GPR176, OR7E19P, H1-1, ELK1, LOC57399, SH2D3C, MCF2, HCRT, CHRNB3,
PKNOX1, FLJ20712, TUBGCP5, CAMK2A, CYP19A1, AP4E1, SHH, ARSD, PI4KB, TBC1D22B, CHRNE, ASIP, PPY2P, SPI1, LINC01587, ISG20L2, RNF17, HIGD1B, EPB41L5, RBMS2, RBMY2FP, DALRD3, MS4A2, ZNF227, H2BC11,
WAPL, HPSE2, KLHL25, DCC, OR2J2, NPHP4, HIPK3, MIA2, STX16, FAM224A, LOC100130741, SCAND2P, AGFG2, MSH3, GPR25, KEAP1, ZC3H3, ACE, GABRR1, ATP1B4, CDK13, PDE6H, IL23A, HOXA4, ACKR5,
CACNG1, NIPBL, DLG1, CRX, PKDREJ, IFNA16, SCAPER, MAGIX, ZNF224, FAM215A, CDC14A, CTAGE1, HRH4, MAU2, RASA3, ROBO4, NR2C1, NPHS1, TAF1, RUNX1, ACVR1B, COL4A1, LINC00474, OR7C1, TCL6,
AZGP1P1, ATF7, PAX4, NDUFAF7, MCM3AP, PSMD10, MAPK4, STX6, SIX5, GPR75, DSTYK, ZNF23, EEA1, PCDHGA11, MINDY2, PRDM8, CBR3, PRAMEF10, MAPK8IP2, CSF2, IFNA10, DOP1B, TBX1, GPR4, PLEKHH3

Down-regulated or lower (300):
WNT8B, TRAP1, RPS9, RPL18, PISD, GABARAPL3, TWF2, MRTFA, CCT5, CENPS, ABCA11P, UBE2I, RPL17, ADAM19, RPLP0, RPS29, TBL2, TEX13B, RNASEH1, ZNF335, EEF1A1, KPLCE, MAP3K12, PLCG1, INPPL1,
KCNN1, KRT8, GCNT4, RPS13, AAR2, PDLIM7, GDF15, GINS3, EP400, SEMA3B, PCNX2, TTLL5, IL21R, DCTN1, IL21, ELAC1, STEAP1B, RPS12, LOC100294145, MSI1, IL25, STRN, ZNF8, DGCR11, FGF23,
SDF2, TPT1, ADAM20, BCL9, C1QBP, SUGP1, NENF, MGAT5, RANBP17, AFF1, RPS24, TLL2, PTGDR, KLHL29, HARS2, RPL7A, PIGC, NRG1, CHD4, RPS14, ATP8B2, TRPC4, HHAT, CEP170B, RPS17,
KCNA10, IRF5, LY6G6E, RPS6, FAM182B, DGUOK, IL37, RAX, ANAPC15, CPS1-IT1, SRF, CCT8L2, OR2H1, CCDC93, PFDN6, KDM8, TSHB, PYGO1, CDH18, CDC25C, ZNF174, RPL12, UTP25, MELTF, SPR,
MRPL46, PCYT1B, RPL27, NUBP1, PUF60, H2AP, MYO3A, PPIA, AARSD1, C22orf31, DYRK4, IRS4, PRRG3, RPS10, PITX3, PDE4A, LGALS1, ABI2, SLC35F6, PRSS22, OR2F1, FRG1, FGF6, TYMS, FRMD1,
GRSF1, ASMT, TMEM186, IKBKG, BMP2K, TOP3A, PASK, WNT11, TXNRD2, PGAP2, RNF121, PLD2, ZNF518A, HOXB9, G6PC2, IRF4, ITGA2B, EEF1G, PPIL6, TADA3, SP140, ZSCAN2, DCTN6, KLF15, ARMCX4,
CALCB, GNAS, PBX2, KANSL3, GSTZ1, KSR1, ULK2, CAPN10, BICRAL, EZH1, DCAF1, TTC31, THAP3, PTPRK, NOL12, TOE1, YLPM1, CEP250, ARAP1, LRRN2, RPS3A, EEF1AKMT2, INPP5K, MADCAM1, RAN,
RPL30, CACNG5, SUMO1, RMND5A, IFT25, KRT3, RPL32, ARMC9, LETM1, FUS, LOC399491, RPSA, AKAP11, ALOXE3, EVI5, S100A4, CLCN5, STMN4, CRYGC, SFRP5, EXOG, ANP32CP, TBC1D19, RPL13A, SP110,
HROB, SLC13A4, VIPAS39, BICDL1, LOC440792, GPATCH8, DCTD, STXBP6, RNF170, RPS23, UBOX5, IPPK, PARP3, RNF185, AP3B1, GABRG2, RPL5, ATXN7L1, TEDAR, SENP5, SRRT, RPL9, TNK1, RPS19, PRRG2,
LRRC42, WHR1, RPL34, TMEM238L, FUT3, ALX1, RPL24, KNOP1, KIF25, BCORL1, RPL23A, ZNF710, SLC66A3, ZAP70, GRM4, LDB1, CFL1, ST7, ELAC2, LOC100287483, STK16, TIMELESS, EML2, SCP2, FASTKD4,
RPS4X, TFDP3, GPT, TRMO, SLC19A4P, MTHFR, PXDN, MYBPC3, MTMR8, HTR1D, RPL3, FBXW7, SLC12A4, HCFC1, TSPAN6, TFIP11, RAD23B, CPSF6, ZNF460, CDKL2, INPP5J, APC2, ILKAP, INCENP, RPS3,
POMC, MTNR1A, RPL41, PDPK1, HFE, IBA57, BLMH, INTS7, SIL1, KLK14, TULP1, RPL22, NDUFB11, SEMA3D, KLF12, LRP6, RPL21, GUCA1B, NPPA, CORT, ZNF536, ICMT, RPS18, RPS15A, UCP3

Gene set: ARAF knockdown 96h HEPG2
